# HD-specific Set Of Genes (Cluster 9) PMID28499347

Organism: Homo sapiens
Source: Enrichr library HDSigDB Human 2021
Set type: gene signatures collected for Huntington's disease research
Resource: https://www.hdinhd.org/

Genes (23):
AATF, ARHGEF4, ATG9A, BLNK, CNPY4, COL25A1, COQ8B, CPZ, FLCN, FUNDC2, GPNMB, IGSF5, ISL1, KCNQ5, LRP11, NOVA2, PLCL1, PRMT8, SLC12A4, SLC4A10, TEX10, TPD52L1, TTC39C

Study: PMID:28499347
